Screen: Increased/decreased drug resistance in NALM-6, GPS167 813.0 nM
Species: Homo sapiens
Database: BioGRID ORCS
Description: Hit genes with a negative RANKS score show increased sensitivity to GPS167 upon KO|Hit genes with a positive RANKS score show increased resistance to GPS167 upon KO
Cells: NALM-6 (Pre-B Acute Lymphoblastic Leukemia Cell Line)
Setup: Drug Exposure, 8 Days, GPS167 813.0 nM
Phenotype: response to chemicals
Library: Extended Knockout Library (EKO) (CRISPRn, knockout, Cas9)
Format: Pool, positive and negative selection
Genes scored: 18688
Analysis: RANKS
Hit criterion: Score.3 (FDR) < 0.05
Study: Sohail M (2021), PMID 34316707

Hits (21):
- TCF3 (transcription factor 3): RANKS score -3.94
- BRD1 (bromodomain containing 1): RANKS score -3.64
- TCF4 (transcription factor 4): RANKS score -3.6
- CCNB1 (cyclin B1): RANKS score -3.59
- DSN1 (DSN1 component of MIS12 kinetochore complex): RANKS score -3.38
- MYBL2 (MYB proto-oncogene like 2): RANKS score -2.96
- SEPHS1 (selenophosphate synthetase 1): RANKS score -2.9
- SGO1 (shugoshin 1): RANKS score -2.78
- ASPM (assembly factor for spindle microtubules): RANKS score -2.76
- CNOT9 (CCR4-NOT transcription complex subunit 9): RANKS score -2.74
- UBE4B (ubiquitination factor E4B): RANKS score -2.68
- TACC3 (transforming acidic coiled-coil containing protein 3): RANKS score -2.67
- MAD2L1BP (MAD2L1 binding protein): RANKS score -2.65
- CAMK2G (calcium/calmodulin dependent protein kinase II gamma): RANKS score -2.59
- AP3S1 (adaptor related protein complex 3 subunit sigma 1): RANKS score 2.47
- BAK1 (BCL2 antagonist/killer 1): RANKS score 2.51
- KIF2C (kinesin family member 2C): RANKS score 2.65
- MDH1 (malate dehydrogenase 1): RANKS score 2.93
- TP53 (tumor protein p53): RANKS score 2.98
- KIF18B (kinesin family member 18B): RANKS score 3.07
- ATAT1 (alpha tubulin acetyltransferase 1): RANKS score 3.15
